Gene list: CPC002 HA1E 6H-aminopurvalanol a-10.0
Species: Homo sapiens
Database: Enrichr library LINCS L1000 Chem Pert
Set type: genes differentially expressed after treatment with a drug or compound
Resource: https://clue.io/

Up-regulated or higher (43):
ADCK2, ANAPC5, APOA1, CCND2, CHGA, COLGALT2, COMT, DCAF11, EHD2, ENDOU, ERG28, HNRNPA3, HTR3A, HUNK, IER3IP1, IFT81, IGSF3, IL16, ITCH, ITGBL1, KCNA2, KCND3, KRT5, MAP3K3, MIS18A,
NPM1, NR4A3, OR1D2, PIP4K2A, PPFIBP2, PPP2R5D, PRKX, PSMD10, PTMA, RAD50, SYNRG, TAF1A, TANK, TCF12, TSPAN6, ZKSCAN4, ZNF821, ZWINT

Down-regulated or lower (87):
AAGAB, AAK1, AASDHPPT, ABCA2, ADAMTS2, ADCY2, ADM, AICDA, AIF1, ANKHD1, ANKRD36BP2, ANPEP, APC2, ARHGAP25, ARHGAP28, ASB1, BCAT2, BRD4, BSPRY, C3, CA12, CALM1, CALML4, CALML5, CCDC22,
CCHCR1, CD28, CEACAM5, CENPC, CENPE, CHIC2, CHM, CHN2, CLEC4A, COL11A2, CORT, CRBN, CREB1, CTR9, CUL4B, CUX2, CYP2A7, DEGS1, DLGAP1, DNAH3, DOK4, DSCC1, DYNC2LI1, EGFR, EIF2B1,
EML3, FAM184A, FFAR2, GDNF, GET1, GNAO1, GNL3L, GPATCH1, GPLD1, GPR25, GTPBP4, HFE, HROB, HTATSF1, IGFBP3, IKBKE, KHDC4, KXD1, LYRM1, NALF2, NPC1, NPR2, NREP, PSMB10, PSME2,
RAD9A, RALA, RBM12B, RFC2, RITA1, RPN1, SATB1, SDHB, SEC22B, STAT5B, TSPAN3, ZNF10
